Screen: Cell-essential genes in PSN1
Species: Homo sapiens
Database: BioGRID ORCS
Description: To identify gene hits at an FDR < 0.05, ORCS estimated FDRs for the CERES Avana dataset using customized gold-standard positive and negative sets of genes. The custom positive set included genes essential in at least 90% of cell lines in both the CERES Avana dataset (PMID:29083409) and the 10 lines included in Bertomeu et al. (PMID:29038160). The custom negative set included genes essential in zero cell lines from one of the two datasets and in <=10% of the other dataset.
Cells: PSN1 (Pancreatic Adenocarcinoma Cell Line)
Setup: Timecourse, 21 Days
Phenotype: cell proliferation
Library: Avana (CRISPRn, knockout, Cas9)
Format: Pool, negative selection
Genes scored: 17670
Analysis: CERES
Hit criterion: Score.2 (FDR) < 0.05
Study: Meyers RM (2017), PMID 29083409

Hits (1575):
TBC1D3C, WEE1, MYC, RAN, PSMB3, POLR2L, SS18L2, RPL12, ANKLE2, RPL9, RPS20, DHX37, AIRIM, SNAPC3, CDC16, LUC7L3, WDR43, LSM2, BUB3, PSMA3, NIP7, RBM22, PSMB6, SNRPD1, EIF2S1,
RPP21, TOP2A, HAUS1, TXNL4A, DONSON, FCF1, CDC123, ZMAT2, CDCA8, SNRNP200, SMC2, GINS2, SF1, XRCC6, NUP93, NUF2, SAP30BP, POLR1C, RACK1, SARS1, POLR2I, PSMA1, ATP6V0C, COPA, YARS1,
RPS29, PSMD7, CDC27, TMED7, VCP, RPL37, EEF2, DDB1, NUP43, MED11, TBC1D3H, RPL23, PRPF19, DBR1, COPB1, RNGTT, SF3B4, RRM2, PHF5A, RPA1, RPL24, POLR2J, RPS11, PSMA6, SNRPF,
SNW1, THAP1, MMS22L, SULT1E1, DHX8, SF3A1, POLR3A, CHAF1B, PUF60, NARS1, TARS1, GUK1, DPAGT1, RPL18, CCT3, PRELID1, WBP11, RUVBL1, MAK16, NCBP2, COPS5, DDX56, POLE2, FARSB, KPNB1,
RNPC3, RPL5, RPS24, SF3B5, BUD31, CDC45, YRDC, SNRPD2, EXOSC8, ESPL1, POLR2B, CPSF4, VPS25, RPL27, FAU, ORC6, NOC3L, ANAPC11, PSMD4, CDK1, TRMT112, SEC61A1, PSMD14, MASTL, PSMD6,
SYS1, SNRPA1, CTCF, SUPT5H, TAF6, EIF3CL, ATP2A2, SNAPC1, POLR2A, DTL, HEATR1, PCBP2, RPL8, XAB2, KARS1, RFC3, RRP15, SRSF2, PCNA, UTP4, TRIAP1, ISCU, DDX55, COPS6, RPAIN,
MTBP, MIS18BP1, PMPCA, HNRNPK, MED30, ALG11, PFDN2, RPL4, GTF2B, ETF1, RABGGTB, PRPF8, TCP1, DDX27, NOP10, AARS1, UTP15, MCM5, PSMA7, KIF11, BIRC5, GPN1, SOD1, EIF3A, DYNLRB1,
PAFAH1B1, DTYMK, KTI12, SNRPE, PPWD1, EIF4A1, CENPW, DUT, RFC2, TRAPPC1, DDX41, INTS11, ATP6V1F, NAA15, SMU1, CDC23, NOP58, NCAPG, CDK7, POLR3K, SRSF7, LYRM4, CHMP6, COPB2, EMC3,
POLR3B, RAD21, RPS15A, PSMG2, RPL32, PLK1, KIF18A, RPS9, PMF1, NEDD1, TRNT1, SMC4, ATP6V1B2, SRBD1, DAD1, RBM8A, PPP1R2, SMG1, H3C15, NDC80, OSGEP, GTF3A, RPA2, FMC1-LUC7L2, YJU2,
SNRPB, CCT4, PRPF38B, RRM1, HSPA9, RPAP1, ZPR1, DNAJC17, AFG2B, TRRAP, PSMA5, TFRC, SBDS, PSMA2, RPL10A, CLTC, CDC5L, POLR2D, SRP54, BORA, PSMA4, MTREX, RPS8, SPC25, POLR1A,
URB1, TSR1, PSMB4, SMC3, HNRNPC, ATP1A1, MCM7, TXN, PHB1, UBTF, BRIX1, NELFB, INTS9, RPS6, MNAT1, DHX33, TOP3A, QARS1, ZBED11, SNRPC, CENATAC, DHPS, MTOR, PDRG1, DPH3,
UTP20, KRAS, EIF3E, NAE1, NIFK, YKT6, EIF5, ARIH1, U2AF2, RPL26, COG3, POP5, EIF3B, SF3B3, CLNS1A, GEMIN5, ATP6V1D, DYNC1H1, CRNKL1, SLU7, HYOU1, SPC24, ABHD13, TUBGCP2, ATP6V0B,
CIAO1, POLR3H, LTO1, MDN1, RPSA, MRPL21, POLR2E, NFS1, RCC1, ELP5, MPHOSPH10, CPSF1, VPS41, POLR2K, SF3A2, PSMC5, RPS3, PFDN1, SRP14, IK, XPO1, RPN1, MED4, COPG1, SLC7A6OS,
TUBB, GPN2, POLR3F, GNL2, NMD3, SCFD1, PRC1, TIMELESS, PCBP1, RPL19, DDX47, RBM39, RGPD6, RPLP0, INTS6, RACGAP1, DCTN6, PGS1, CDC7, ARMC7, RPS3A, VARS1, 10896, GTF2A2, ELP6,
TIMM10, EIF4E, NOL9, CARS1, UBR4, RUVBL2, HSPE1, RPL7, METTL16, SNRPG, PSMD3, BUD23, VHL, UBE2M, PDAP1, ZNF830, KIF23, WDR12, RPS28, PDCD2, CHMP5, BYSL, SNRNP25, RBM17, TOMM22,
PMPCB, WDR75, MARS2, SMARCB1, MED8, PAK1IP1, LSM3, NOP2, MARS1, POLR2C, ATP6V1A, RNMT, DPH6, SEC13, PRPF31, RPS25, PCF11, CDT1, SEM1, WDR18, HAUS5, SLC39A7, BCLAF1, PSMB5, RPL34,
PELP1, MOCS3, SBNO1, NHLRC2, CUL2, EMC1, KANSL3, RSL24D1, WDR74, INTS3, EXOSC4, EXOSC6, SSU72, PSMD13, ERH, ADSL, RPL14, AHCTF1, NUDT21, DDX54, WDR82, HAUS6, NUP133, CHMP4B, NMT1,
ZNHIT2, LRR1, TBCB, CMTR1, PSMC6, ANAPC2, AURKB, TAMM41, DARS1, NSF, RBM28, CHD4, ECD, NEDD8, CCND1, RPS13, LSM8, ZRANB2, RPL37A, H2BC11, NCAPG2, HDAC3, PELO, ACTL6A, EIF3G,
GTF2E1, USP36, ELOB, ECT2, KIN, RPS18, HNRNPH1, SUPT6H, SNAPC5, RRP12, ACTR2, ATP6V1G1, DDX42, PWP2, NCAPD3, RBM25, FBL, IPO11, CDC6, TUT1, PPA1, BUB1B, PSMG4, SNRNP27, NOP9,
RPL17, EIF5A, BOP1, SMG5, PAXBP1, DDX24, COPE, CENPK, SDHD, EIF1AD, CWC22, GRPEL1, PRPF38A, FNTB, UBA2, UPF1, OR4F4, BRF2, FBXO5, CRKL, PRMT5, SF3B2, DDX10, RABGGTA, THOC1,
SF3B1, POLA2, PFDN6, RPL18A, WDR46, PRKRA, DDX23, CENPN, ORC4, ALG2, TMA16, POLD3, UBE2N, CCT2, SRSF11, GSPT1, EP400, GINS1, RBBP8, IPO7, SUMO2, CCNA2, SRSF3, DHDDS, RPL23A,
ZNF676, RPL27A, TAS2R10, EIF3M, PSMG3, NCBP1, TAF7, CIAO3, ESF1, XPO5, PIK3C3, SAE1, PPP4C, LSM6, TRAPPC3, SGO1, SPOUT1, SRSF6, THOC7, TARS2, RPS27, RPS14, ARL2, COPS4, CDC20,
U2AF1, DDX5, RMP64, SDE2, PEDS1-UBE2V1, UBAP1, AFG2A, EEF1A1, LSM7, RAD17, YARS2, PI4KA, TTI2, DYNC1I2, GTPBP4, DNM2, SUGP1, WDR3, TAF5, STX5, SF3A3, TOMM40, SHQ1, CFLAR, RRS1,
COPS8, LST1, UPF2, RNF19A, HNRNPM, GNPDA2, SFPQ, POLR1E, RPL13, LONP1, CSNK2B, RPL11, WDR7, TUBG1, DCTN5, RPLP2, COPS3, TAF1C, CDC42, RPA3, NFYC, DNAAF10, RBBP5, NRF1, THOC3,
XRN2, MCM2, PRIM1, NRDE2, ARCN1, RPL31, NOL10, RPS17, RUMY2, POLR2F, SNU13, TANGO6, RPL7A, EIF2B3, AP2M1, KNL1, PSMC3, GINS4, PABPC1, TBCC, TICRR, RAE1, SRSF1, RPS19, NACA,
SENP6, PRPF6, MRTO4, INTS4, LAMTOR4, VMP1, RPS12, SEH1L, RPS27A, CLP1, POLR2G, TBL3, EIF3D, NVL, TNPO3, EPRS1, PDCD11, EWSR1, SUPV3L1, CSTF3, CRCP, ELP3, OSTC, ROMO1, ATP6V1E1,
TARDBP, CHMP2A, TINF2, SSRP1, NAA50, CHERP, FAM86B1, ANKRD20A2P, AURKA, CSTF1, COG2, PSMC2, CHAF1A, TRAPPC4, U2SURP, CPSF2, IARS1, RPP40, RBAK-RBAKDN, TERF2, RFC4, TRAPPC11, NUP205, PRELID3B, PRMT1,
LSG1, CUL1, USP8, NUS1, RPF2, GEMIN4, VMA22, HARS1, SKA1, ZMAT5, PCID2, MRPS11, TBCA, TRAIP, NAA35, CSE1L, CAPZB, ACTR10, KCMF1, CDK9, RPL36, CDK11A, TPRKB, UBE2L3, XRCC5,
SRFBP1, GPS1, RPS16, GPN3, VPS13D, ASCC3, GEMIN6, DDX49, CFAP298, DHX15, PGAM1, KAT8, CWF19L2, RTCB, BMS1, RRN3, LETM1, YJU2B, DIS3, MAD2L2, UTP3, RPE, WDHD1, ZNF117, ST20-MTHFS,
CTU2, NPM1, CDAN1, CCT5, IMP4, DNAJC9, FIP1L1, POLR1F, GARS1, ALG9, TONSL, CKAP5, KRI1, TRAPPC8, BDP1, NDUFS5, RPF1, NUP214, EMC7, PSMB2, POLE, EFL1, DDX51, ILF2, NUP107,
WARS1, EEF1G, TMX2, SAP18, MRPS7, ALDOA, CCDC86, ZBTB11, PAM16, POLR1H, MRPL43, MED9, RPL3, METTL14, TRA2B, PPP2R1A, MRPS21, HINFP, PKMYT1, PPP2R3C, NOP14, ZCRB1, POLR1B, ELMO2, ANAPC1,
HARS2, GNB1L, CNOT3, RBM48, TTI1, SRP72, IMP3, METAP1, RPL7L1, UBA3, NUP35, SNRNP70, GTF2E2, GOLGA8K, MED17, IARS2, CRLS1, MRPL4, HSPD1, CIAPIN1, SYF2, GSTT2B, CHORDC1, CIAO2B, EXOSC10,
CMPK1, SNAPC2, DNM1L, RIOK1, UBA6, WNK1, TPI1, NSMCE3, WDR77, AP2S1, RARS2, VPS51, FAM133B, MRPL45, FLVCR2, ACTR6, WDR73, ABCF1, UBL5, MRGBP, CENPH, YEATS2, PGD, WDR5, GET3,
DDX11, TPR, NSUN6, ALG14, MRPL57, NUP88, BRF1, MRPL10, MAD2L1, EEF1B2, NOL8, BANP, MIOS, EFTUD2, SMN2, ISY1, ELP1, LAMTOR3, NUP98, LYRM2, UBE2I, SCD, KCNE2, SACM1L, PPP2CA,
MIS18A, INCENP, INTS5, SON, SUPT16H, CINP, AAMP, UFD1, SEPHS2, CCNH, TPX2, EXOSC3, CTDP1, POLR2H, NDUFB6, RNF4, ASNSD1, NOB1, DSN1, BCAR1, RPP30, EIF3H, ZNG1B, PLK4, RPAP3,
GAPDH, CDC40, RPS2, EIF3I, SRRM1, KATNB1, MMS19, MVD, HAUS3, EBNA1BP2, HSPA5, PSMD2, UQCRFS1, NFYB, UMPS, TAF8, MTRNR2L8, WDR55, ISCA1, LRRTM3, GGTLC2, NRBP1, RAB6A, ILF3, NCKAP1,
TICAM2, DNAJC8, OR5B3, EPC2, NOP16, MVK, ACTR1A, TTC27, SNRPD3, SART1, ELOA3BP, GMPS, RNPS1, SPDYE2, POP1, DENR, PRPF3, MAT2A, TUBGCP5, NXF1, UROD, OR4K1, MS4A5, H3C13, GGPS1,
TFB2M, PKM, CEBPB, HMGB1, SRSF10, USPL1, PRPF4, PPIL4, TIMM23, INTS7, LTV1, IL12RB2, NOC4L, MTPAP, PPIA, NOL6, CCDC152, MSTO1, ZNG1C, LAMTOR2, DR1, COG6, TGS1, HJURP, RSL1D1,
MRPL55, MRPL18, DMAP1, TSEN54, MRPL27, ANAPC5, ZNF574, SPDL1, EIF4A3, NOP56, RPS15, RAC1, COX7C, MAGOH, DICER1, VPS33A, CHEK1, MFAP1, MRPS23, MCM4, RIOK2, TBCD, ELOVL1, URI1, GOSR2,
IFITM3, STRAP, ZC3H8, UQCRQ, TFAM, VPS4A, HNRNPCL1, TSG101, FEN1, H2BC13, NPEPPS, EIF2B1, RAD51, WDR24, UQCRC2, RAD9A, PPP1R8, VPS18, CTPS1, SMNDC1, RFC5, AQR, ARGLU1, PIK3R4, PPP6C,
PTPA, EXOSC7, NLE1, RRAGA, SMG6, METAP2, RPL6, PPP1R12A, RPL41, YEATS4, SARNP, ZFC3H1, SPTLC1, POLD1, SNUPN, SIN3A, TLN1, MRPL12, CHCHD4, PNPT1, C3orf38, PTCD3, CRYZ, FAIM, CDK4,
INTS1, DENND2C, NPIPA1, IPO9, SYMPK, NSA2, DHX9, HSD17B12, ANKRD36, RTRAF, ZNF816-ZNF321P, IPO13, RPL38, MRPS34, TTC1, NDE1, NOTCH2NLA, RIF1, YWHAZ, BARD1, PHAX, LRRC1, NDC1, BRD4, SPCS3,
RIC1, EXOC3, CPSF3, EXOSC2, PPAN, ZC3H18, CEBPZ, TOPBP1, TRAPPC5, WDR1, COX15, UNC50, RCL1, FOXD4, RMI1, TMEM240, TIPIN, ESS2, CDIPT, HECTD1, ARFRP1, DDX21, GFM1, RPN2, PPIL1,
RPL35, ZNF253, STON1-GTF2A1L, ELAC2, ATP5F1B, SNIP1, TATDN1, AFG3L2, NUBP1, GINS3, HAUS4, PYROXD1, CTNNBL1, DYNC2LI1, ACTR8, UBE2D3, PLA2G10, POLR3D, CACTIN, OR11H1, ATL2, NUTF2, SETD1A, LSM4, FASTKD5,
NUP62, NDUFAF8, MOK, DYNLL1, SLC25A3, ACOT12, CDCA5, SNRNP35, AK6, BCL2L1, DDOST, URM1, TSLIG3B, MED1, ZGRF1, TUBGCP4, COPZ1, DDX52, FDXR, USP7, ACIN1, ABHD11, TUBGCP6, URB2, CPSF6,
SDHC, SASS6, RFT1, ATP6V1C1, MBTPS1, RBMXL1, GTF2F2, PPP1R11, CBLN1, ICE2, COX17, FBXO28, NPAT, SKP2, PPHLN1, IDH3A, TTK, TOMM20, PWP1, MRPS16, SGF29, CTR9, DDX1, NDUFAB1, PPIH,
SNRNP40, OR5AS1, TSEN2, NDUFAF7, ERCC2, SFSWAP, MED7, SKP1, MED6, PRPF40A, UGT2B11, UQCRB, THOC5, CNOT9, YBX1, INS, ACSL3, BIRC6, ZNF99, NUP85, DDX18, MRPL14, CEP192, DET1, TEX10,
SCAP, MTG2, RHOQ, DPH2, TMEM167A, RANBP1, EXOSC5, TRPM7, PIK3CA, RPL15, RPTOR, PRKRIP1, MCM3AP, MRPS25, MRPS6, PTK2, MEPCE, NCAPD2, MCMBP, IFITM2, CDC73, NDUFB4, ANAPC13, MRPS24, UTP18,
PPIL2, HEMK2, PARS2, METTL3, PAICS, E2F6, EIF2B2, KRR1, ADNP, TMEM258, BCAS2, ZBTB35, HYPK, GLRX3, HMGCS1, PSMD11, PPP1R15B, ING3, RNF139, SART3, ARF4, ZNHIT3, MRPL22, PSMD12, SRF,
COX5A, ATR, ALG1, MAX, ICE1, PPP1R7, NUDC, QRSL1, ZBTB7A, CAP1, LPA, LRPPRC, MEIOC, RAD51D, MRPL49, RPS7, CHTOP, MRPL39, MRPS5, RBM14, MRPL33, NUP155, CLK2, RBM19, ATP5MF,
IL18, CDK2, ITGAV, POP7, CAND1, BRAT1, WWTR1, ALYREF, MRPS22, PAF1, NUP153, SGCE, PSMD1, LCE1C, BRCA1, PDCD6IP, ELL, DDX46, NCAPH2, MED26, USP5, AKIRIN2, TFIP11, GLE1, MRPL54,
KRTAP4-2, TUBGCP3, CPAMD8, MED22, MED31, COQ4, DCTN3, RANBP2, DBF4, C11orf65, LENG8, ZNF407, BANK1, PPP4R2, CEP135, UNC45A, CCDC59, DIPK1A, ZNF519, RPP14, NAT10, NDUFB10, MYH9, EIF6, SEC62,
INTS8, SLC38A11, PNKP, DHODH, CCDC174, ORC1, PSMB1, ABCE1, ANAPC4, FBXO47, EIF4B, CENPF, PDCD7, GRWD1, ZNF217, PPP1R10, PABPN1, MRPL41, XRCC2, EMC4, LINC02875, PRRC2A, RPS19BP1, CSDE1, RPLP1,
DCLRE1B, IL15, UBE2J2, GTF3C6, CYCS, NDOR1, NOM1, ATP5F1C, METTL1, EIF2S2, ATP6V1H, TAF10, WASHC3, DDX39B, NAA25, OR8K5, SUPT4H1, BUB1, TPT1, PLRG1, MRPL38, SDHB, REV3L, TWNK, AQP7,
DPH1, RPAP2, KRABD5, SLFN13, ELP2, HNRNPU, MYB, KIF14, CYC1, RNF168, IPO5, YIPF7, RRP7A, NHP2, STX18, CNIH4, CCNL1, CCNB1, DDX59, ASPM, TADA3, LIMS1, WDTC1, NAPA, UBR5,
MRPL53, TUBA1C, CCT8, DHX16, MIS12, ADAT2, RAB4A, TATDN3, ZNF687, GTF2H4, PARPBP, SPRTN, NKAPD1, SRPRA, GBF1, YPEL5, BRCA2, NUBP2, RBM42, RPS23, PEX1, SINHCAF, LARS1, SKIC8, PARN,
MRPL32, POLR3E, MRPL16, CYP4F2, ANLN, ALDH18A1, KIF20B, DHX36, MRPL36, RPL29, UQCC2, NUP54, CHTF8, NCAPH, MED18, RTTN, LSM5, GNL3, H2BC6, ARPC2, RSRC2, SSBP3, NBAS, TRIM49C, PSMC1,
PPA2, NPLOC4, RGP1, NT5C3A, CKAP2, NFRKB, FERMT2, PES1, UTP23, EIF1, PHF12, PALB2, MRPS18A, PSMG1, MRPL40, ZNG1E, CDKL2, FANCF, LIN54, PPP1CA, SURF6, RANGAP1, CCP110, DCPS, CHMP7,
ANKRD49, H2BC4, HELLS, EIF3F, MRPS14, FOXD4L6, JAZF1, UFM1, COA7, COASY, TIMM9, TSPYL5, SNRNP48, MRE11, TSSK3, ARL4D, OPA1, POLR3C, WDR33, DRG1, SEC63, NAPG, SULT6B1, LARP4, SRP9,
ARPC4, ANAPC15, EIF4G2, ISG20L2, YAE1, BRIP1, ZBTB17, RETREG1, TMED2, HOXC10, WTAP, C1QTNF4, RNF40, MAU2, GRSF1, ARPC3, SYNPO2L, TSFM, CXXC1, OIP5, GCSH, GFER, GTF2H2C, SIGLEC14, UBE2V2,
TTC4, WDR83OS, MRPL1, HMGCR, FDPS, WAC, APC, MZT1, LINC03124, BCS1L, EXOC5, GTF3C5, INTS10, EML4, WBP4, CYB5B, ORC5, COX6C, PPP1CB, COG1, MYBBP1A, COG4, SNAPC4, SDAD1, ZNF207,
CEP152, G6PC2, EXOC8, ZNHIT6, NUDCD3, GLMN, 729574, DNAJC11, CEP85, TAF13, ATP1B3, EXOSC9, PARD6B, KAT5, MRPL28, USP10, MED28, AP4E1, HAAO, TIMM13, VARS2, ATP5F1E, MRPS10, DNAJC13, EPOP,
CENPA, GTF3C2, C9orf78, TRMT5, TBCE, THAP12, PDS5A, CCNT2, PREB, UXS1, WDR4, TSSK6, NDUFA8, MBTD1, GTF3C1, RXRA, PSMB7, MRPL2, BCDIN3D, COL25A1, MST1, SNF8, SPATA31G1, RBIS, MBD3L2
